Perturbed factor: PAX3 (DataSet_01_26)
Organism: Homo sapiens
Source: KnockTF
Method: differential expression after knockdown or knockout of a transcription factor or cofactor; direction is not given

Most changed genes, in the source's order (500):
PUS7L FERMT2 ADD1 PAX3 TSLIG3B GDF15 RFTN1 KCTD18 LIN28B CNOT6 MIGA1 LIMK1 ABCG5 RPIA YAP1 RAB11FIP2 CARNMT1 PMAIP1 EID2 EAF1 CNN3 EML1 SH3RF3 MAPK1IP1L SRPRA
STK38 ABCB10 LIN7C LYSMD1 LEPROT LCOR TAF11 MBL2 SLC26A4 ERO1B PNMA8A DKK1 UBE2W STYX LOC100132891 DENND5A SPRED1 STARD3NL UNG DOCK4 QSER1 RAI14 MTMR2 ZBTB41 ST6GALNAC1
UBE2E2 CELF2 CFH VPS54 ATP6AP1 MYBL1 SIRT1 SOAT1 USP38 KBTBD6 GOLM2 CD46 SPIN1 NEK7 GHR AASDHPPT TMEM64 CTCFL KCTD12 KLHL15 HEATR3 ABI3BP SLC7A11 SLC25A15 CISD2
TMEM135 TENT5A MGP RNF103 LYSMD3 PTAR1 FAM120AOS IL13RA2 TMOD2 ZNF804A SCML4 PLPP3 ZDBF2 ATXN7L3B TIPRL GEM STIM2 NAB1 PLLP LMNB1 DYNLT3 CFAP263 MERTK PXK SAMD5
MIS12 THAP1 CLDN12 TMEM33 RPA1 IRX1 WWTR1 GCNT2 DNM3 SLC20A1 LSR SERPINH1 BTN3A3 ZNF532 CSK CSPG4 ANKRD46 MGAT4A FXYD6 UBA6 B4GALT6 TOP2A OLIG1 PROS1 RERG
RASSF3 CASP3 LOX NR1D2 MCM3AP-AS1 TPO GAN DUSP10 HCG11 ETV3 PDLIM1 ICOS NLN ARRDC4 MIER1 FBXO28 XRN1 GNB4 YOD1 HNRNPU BTBD7 PLEKHM3 IL6R ZNF704 ROBO1
MBLAC2 OXTR VRK1 FSAF1 RASL11A ANKRD36B KLHL2 PRORP TXNIP PEG10 MBD5 HECTD1 PNRC2 IL12A GALNT3 HP1BP3 EIF4EBP2 C11orf96 SPRY1 CREB1 SECTM1 BPNT2 ELFN1 ATL3 KLHL28
SESN1 CAV1 EDEM3 TBC1D9 SACS TMEM170B SLC23A2 OAF PPARGC1A BTBD3 PPA1 PRKD3 JUN KPNA3 CWC27 CCNH EFR3A DCAF7 OPLAH KLHL8 EMP1 ZFYVE26 SLC11A2 B3GALT2 SRFBP1
ZNF681 SLC16A10 CCDC81 ELOVL4 COPS5 POLR1B CD247 TENT4B PLEKHF2 BEAN1 PLK2 ACVR1C MAPK6 FAIM LRRC69 FRMD6 HCK ACBD3 TENT5C FAS PMP22 TGOLN2 TNFRSF21 UGCG INSIG1
TCAF1 GPR158 TMEM268 RASAL2 RAPH1 VASN TGFA HS2ST1 GCC2 IGFBP3 RFK ZNRF3 CREM ZNF451 LARP4 HELZ LRRC8C-DT ARID5B PTP4A1 PEX2 CDR2L NFATC2 TUT7 KBTBD8 ELK4
PEX10 LMX1B DTWD2 SLC12A2 CCN1 EMB TMEM128 COLEC11 KCTD9 GDAP1 DIPK1A C21orf91 LTN1 FKTN C1D NF2 ALPL PWWP2A PBLD TNFAIP8 ARHGAP22 SRGAP2 CNDP1 RRM1 PDE9A
LYPLA1 SGMS1 PIK3CD HEY2 CLN6 NRXN3 CD2AP GALNT12 KCNH4 PANK3 CYLD SRP9 ALKBH1 SLAIN1 OXSR1 GAS2L3 SERBP1 POU4F2 RDH10 EEA1 PTPN4 UBA2 EIF1 TNFSF13 DKFZP586I1420
SNN SEPTIN1 RPGR COL5A2 TP53BP2 CYP1A1 ANLN VXN SLC5A3 MYL1 DHRS11 MYF5 IGSF11 HDAC2 GRIP1 MEIS3P1 CNR2 BNIP3L ADM VPS36 EVI5 SH3GL1 LOC286367 SPACDR TBL1XR1
SPIN4 CDKN1C ZNF280A NRTN FOLR1 PPP3CB GARRE1 OCA2 DSE CYP17A1 SUSD5 TMEM270 COQ10B LPP TDRD3 BCL7A RIC1 TMED5 ALG10 MYO15A SLC25A24 GBA3 EEIG1 IL1RAP POU4F1
ZPBP ZNF35 SPG21 CCDC141 TBCEL FOXJ2 ZBTB6 CPB1 SNRNP27 SHLD2 SPRYD4 RBM20 TNFAIP6 NKG7 FAM3A SPRY4 SELENOH RMND5A TIMP4 CELP ANKFY1 DACT1 APC HBEGF AIM2
AACSP1 CAPN13 FCRLB ZBTB10 SLC6A15 UBXN4 ANKRD50 LRRC8B GALNT1 TKTL1 GBGT1 NCOA4 HAND2 SFT2D3 CAPN14 GUSBP1 CPT1C CD80 FBXL4 BAHD1 TMCC3 PDPK1 LOC100190986 CDH19 SLC38A7
TRIAP1 OR51B2 TMEM17 NCOA7 ZCCHC3 FDXR RRN3P2 TNRC6A MN1 SECISBP2L TRERF1 LOC340017 GAS1 KCNAB3 USP18 ZNF91 FUT4 HSF2BP WDFY2 REV3L IREB2 FICD LINC02880 NINJ2 ENPP2
PRKX KLF9 LAYN YRDC ZNF253 LIF SIRPA PTPN6 CXCL1 TOP2B EN2 ASB9 ZMYND12 SYTL2 FBXL3 CCDC88A ME2 ATXN2 SMAGP KLHL5 TBCCD1 NBEA AHNAK LBH PLAC8
NMUR2 TNRC6B WNT2 ZNF850 CPEB2 NCDN RHBDF2 PRKG1 FZD5 GUCY2D ATG5 GABRA3 MPZ TFAM BTG2 PIK3CA CHIA IL4R SLC5A4 TTLL4 ZNF507 JARID2 CXCL9 NR4A3 NUF2
SKAP2 THBS1 PPP1R9A ARHGAP19 C6orf120 CCN5 ANGPTL2 SLAMF8 GALNT8 UBE2O MYL11 CCDC106 ABCC1 PIGN ADAM19 ACTR3C AKR1C4 FXYD3 PGBD5 MAOA TCEAL1 LOXL1 DUSP2 LOC340357 SRSF11
